Gene list: LJP009 A375 24H-MLN-8054-10
Species: Homo sapiens
Database: Enrichr library LINCS L1000 Chem Pert
Set type: genes differentially expressed after treatment with a drug or compound
Resource: https://clue.io/

Up-regulated or higher (56):
ADH5, ADIRF, ADRB2, AIM2, ATF3, BLCAP, BTG2, CCNG2, CDA, CDKN1A, CEMIP2, DDB2, DUSP14, EGR1, ESR1, FDXR, FEZ1, FHL2, FIS1, GADD45A, GAGE3, GAS6, GDF15, H1-2, H2BC12,
H2BC12L, H2BC5, IER5, ISCU, KRT17, KRT18, MICAL1, MID1, MVP, MXRA5, NR4A2, NUDCD3, NUPR1, PHLDA2, PMEPA1, RBKS, RHOV, RPS27L, SCD5, SCNN1A, SESN1, SLC1A3, SPP1, SSX1, TMT1A,
TNFRSF10B, TP53I3, TPD52L1, VAMP8, ZBED2, ZMAT3

Down-regulated or lower (54):
- ALCAM (activated leukocyte cell adhesion molecule)
- AQP3 (aquaporin 3 (Gill blood group))
- BAD (BCL2 associated agonist of cell death)
- CBFB (core-binding factor subunit beta)
- CD8A (CD8 subunit alpha)
- CILP (cartilage intermediate layer protein)
- COL1A2 (collagen type I alpha 2 chain)
- COL3A1 (collagen type III alpha 1 chain)
- COL6A2 (collagen type VI alpha 2 chain)
- COL6A3 (collagen type VI alpha 3 chain)
- CXCL1 (C-X-C motif chemokine ligand 1)
- CXCL6 (C-X-C motif chemokine ligand 6)
- DCK (deoxycytidine kinase)
- DCN (decorin)
- DLK1 (delta like non-canonical Notch ligand 1)
- DPYSL2 (dihydropyrimidinase like 2)
- DPYSL3 (dihydropyrimidinase like 3)
- EIF5A (eukaryotic translation initiation factor 5A)
- EPHA3 (EPH receptor A3)
- FABP5 (fatty acid binding protein 5)
- FCER1A (Fc epsilon receptor Ia)
- FSTL1 (follistatin like 1)
- GJA1 (gap junction protein alpha 1)
- HAT1 (histone acetyltransferase 1)
- HELLS (helicase, lymphoid specific)
- HS3ST1 (heparan sulfate-glucosamine 3-sulfotransferase 1)
- IGFBP7 (insulin like growth factor binding protein 7)
- LMNB1 (lamin B1)
- LPGAT1 (lysophosphatidylglycerol acyltransferase 1)
- LRRC17 (leucine rich repeat containing 17)
- LTF (lactotransferrin)
- LYZ (lysozyme)
- MCM5 (minichromosome maintenance complex component 5)
- MMP10 (matrix metallopeptidase 10)
- MSH6 (mutS homolog 6)
- MSMB (microseminoprotein beta)
- NFATC1 (nuclear factor of activated T cells 1)
- PDLIM5 (PDZ and LIM domain 5)
- PLN (phospholamban)
- POLE2 (DNA polymerase epsilon 2, accessory subunit)
- RAB4A (RAB4A, member RAS oncogene family)
- RARRES1 (retinoic acid receptor responder 1)
- SNRPB (small nuclear ribonucleoprotein polypeptides B and B1)
- SPARC (secreted protein acidic and cysteine rich)
- STMN1 (stathmin 1)
- SUPV3L1 (Suv3 like RNA helicase)
- TACC1 (transforming acidic coiled-coil containing protein 1)
- TM4SF1 (transmembrane 4 L six family member 1)
- TM9SF3 (transmembrane 9 superfamily member 3)
- TRIB2 (tribbles pseudokinase 2)
- TSPYL5 (TSPY like 5)
- TYRP1 (tyrosinase related protein 1)
- USP1 (ubiquitin specific peptidase 1)
- VGLL4 (vestigial like family member 4)
